CPC006 SKLU1 6H-chemistry 2804-10.0
Homo sapiens, Enrichr library LINCS L1000 Chem Pert

Set type: genes differentially expressed after treatment with a drug or compound
Resource: https://clue.io/

Up-regulated or higher (117):
AAK1, ADAMTS7, ADRA1A, AKAP13, AMPD1, AMPD2, AMPH, AMT, AMZ2, ANP32A, ANXA2P2, AOX1, AP2S1, AP3S2, APEH, APOE, AQP1, ARHGAP25, ARHGAP28, ARHGAP33, ARHGAP35, ARHGDIA, ARID1A, ARID4B, ARIH2,
ARL4D, ASPN, ATG4B, ATP1A1, ATRX, AURKA, BATF, BAZ2A, BBX, BCL6, BSPRY, BTD, BTF3, C11orf71, CACNG5, CAPG, CCDC15, CCDC25, CCL18, CD4, CEP135, CFH, CIB2, CLEC16A, COL1A1,
COPZ2, CTRB2, DICER1, DNAI2, DNTTIP2, DPM2, DSG2, DVL1, DYNC1LI1, EIF4B, EIF4EBP2, EML3, EN1, ENDOU, EP400, ESR1, FAM234B, FBXL12, FOSL2, GAS2, GOLGA2, GYPA, H1-6, HADHA, HBB,
HCG4, HEXA, HEY1, HIC2, HNF4G, HSP90B1, IL16, ISOC1, KIF5C, MAB21L1, MELK, MNAT1, MPIG6B, NIPSNAP1, NOL3, NOLC1, NPTN, NPY, NREP, NUDT21, NUSAP1, OAS2, PNLIPRP2, PRKAG2, PTK2B,
REEP5, RETREG2, RFC2, RTCB, SORBS3, SPACA9, STIMATE, STX1A, TAF4, TATDN2, TGM1, TMEM97, TRIM13, UBE2C, UBE3B, UBQLN2, XK

Down-regulated or lower (58):
- ACOT7 (acyl-CoA thioesterase 7)
- ACTL7A (actin like 7A)
- AKAP9 (A-kinase anchoring protein 9)
- AKTIP (AKT interacting protein)
- ALDH6A1 (aldehyde dehydrogenase 6 family member A1)
- ANAPC5 (anaphase promoting complex subunit 5)
- AP2B1 (adaptor related protein complex 2 subunit beta 1)
- APC2 (APC regulator of Wnt signaling pathway 2)
- ASGR1 (asialoglycoprotein receptor 1)
- BIRC3 (baculoviral IAP repeat containing 3)
- BMAL1 (basic helix-loop-helix ARNT like 1)
- CASP3 (caspase 3)
- CD164 (CD164 molecule)
- CD27 (CD27 molecule)
- CEP164 (centrosomal protein 164)
- CEP85 (centrosomal protein 85)
- CETN3 (centrin 3)
- COMT (catechol-O-methyltransferase)
- COPB2 (coat protein complex I subunit beta 2)
- CRYZ (crystallin zeta)
- DCAF7 (DDB1 and CUL4 associated factor 7)
- DNASE2 (deoxyribonuclease 2, lysosomal)
- DOCK6 (dedicator of cytokinesis 6)
- ELAVL1 (ELAV like RNA binding protein 1)
- EPB41L1 (erythrocyte membrane protein band 4.1 like 1)
- EPRS1 (glutamyl-prolyl-tRNA synthetase 1)
- EVA1B (eva-1 homolog B)
- EYA2 (EYA transcriptional coactivator and phosphatase 2)
- FEM1B (fem-1 homolog B)
- GRM8 (glutamate metabotropic receptor 8)
- GUF1 (GTP binding elongation factor GUF1)
- JMJD6 (jumonji domain containing 6, arginine demethylase and lysine hydroxylase)
- KDSR (3-ketodihydrosphingosine reductase)
- LHFPL6 (LHFPL tetraspan subfamily member 6)
- NALF2 (NALCN channel auxiliary factor 2)
- NOS2 (nitric oxide synthase 2)
- NSUN6 (NOP2/Sun RNA methyltransferase 6)
- OXA1L (OXA1L mitochondrial inner membrane insertase)
- PDE4DIP (phosphodiesterase 4D interacting protein)
- PSMG1 (proteasome assembly chaperone 1)
- PTPN1 (protein tyrosine phosphatase non-receptor type 1)
- RRN3 (RNA polymerase I transcription factor RRN3)
- SCP2 (sterol carrier protein 2)
- TNFRSF21 (TNF receptor superfamily member 21)
- TUBB6 (tubulin beta 6 class V)
- UBE3C (ubiquitin protein ligase E3C)
- ZNF787 (zinc finger protein 787)
- ZNF79 (zinc finger protein 79)
- ZNHIT2 (zinc finger HIT-type containing 2)
- ZNHIT3 (zinc finger HIT-type containing 3)
- ZNHIT6 (zinc finger HIT-type containing 6)
- ZSCAN12 (zinc finger and SCAN domain containing 12)
- ZSCAN16 (zinc finger and SCAN domain containing 16)
- ZSCAN2 (zinc finger and SCAN domain containing 2)
- ZWILCH (zwilch kinetochore protein)
- ZXDC (ZXD family zinc finger C)
- ZYX (zyxin)
- ZZEF1 (zinc finger ZZ-type and EF-hand domain containing 1)
